Organism: Homo sapiens
Source: Harmonizome dataset LINCS L1000 CMAP Chemical Perturbation Consensus Signatures
Set type: small molecule perturbation
Association: gene-small molecule associations by differential expression of gene following small molecule perturbation
Measurement: gene expression by L1000 assay

Increased expression (283):
RPL6, RPL28, ATP5F1B, RIMS3, FTL, PAMR1, MAPRE2, GPR50, TMEM120B, TMEFF1, GDPD2, RENBP, SLC29A3, RPS6, SPHK2, RPS13, PLA2G4C, RPS3A, GCK, HIF3A, RPS15, SLC17A5, DBP, APOE, CXCR4,
CHP2, SYT2, OCRL, GBA3, KDM4C, LOC202181, IRF3, MYCN, ZNF215, SCAMP5, PRKAR2B, AGAP1, REM1, DMPK, PLXNA3, RAPGEFL1, MYBL2, GH1, PDE6D, GNB1, CNR1, RABAC1, OTUB2, TAC3, CSH1,
DPF3, HSPB1, TBX19, RAB3IL1, SOX2, HS6ST1, ECH1, RPS14, MRPL12, MMP26, COG7, CASR, RAC2, STMN2, CBFA2T3, COX8A, KCNK10, MLEC, CHMP2A, SELENOW, CDH12, KIF17, RAB4B, SLC2A11, ATP8B2,
TMSB15A, ACO2, UBE2M, HLA-DOA, PSMB6, GADD45G, EEF2, ZFPL1, ARHGAP35, SSBP3, ST6GALNAC4, ATP1A1, HIVEP3, KCNH2, KDELR1, ADRB3, FCGRT, CHGA, ATP2B4, KIAA0513, CBLN1, EIF3K, UNC5B, IGF2BP2, TESK1,
MCOLN3, USF2, HECTD3, SV2A, PTCH1, NHLH1, CENPBD2P, H2BC9, POU5F1B, PIH1D1, CD74, CA2, NLRP2, ATP2B3, SSUH2, NPR2, EP400, ASCL3, XKR8, HLA-F, TIMP2, CTSG, TRPV1, CREG1, GFI1B,
ARHGAP44, SLC6A8, CPEB1, MSX1, CS, PLCD1, UBXN7, STX3, CDSN, UNC13B, NDRG4, TUBA8, SYNE3, CREB3, RHOH, FLOT2, EIF4EBP1, ABHD6, NEUROD6, UBE2G2, FGF9, INTS11, ELANE, NES, TNFRSF11A,
DIRAS2, PYCARD, TLN2, DOC2A, SLC8A2, ZIC3, KCNA4, CD5L, INPP4A, KIAA1549L, PAK3, TBCB, ANKRD40CL, MAS1, COPS7B, APBB1, MAP7D3, CDKN1C, NRCAM, YWHAQ, GSN, GYPE, APLP1, GSK3A, ZNF250,
ADD2, CEACAM21, FOXH1, FSHB, GPRC5D, MS4A3, TRIM28, CNNM2, DDOST, PLOD1, AKAP12, CHPF2, RAC3, PPP2R1A, SERHL2, CAMK2B, RND3, ADTRP, GIPC2, ATOH1, FOXL2, HOXA4, FAR2, MYO1C, MPO,
RNF41, CCNP, COPB2, GABRD, PSMC4, USP11, SPRING1, CRMP1, SACK1E, DNAJA4, NTAN1, PSMB3, RPSA, MXD3, SIRT4, ENDOD1, KHK, ZBTB39, FKBP1B, PFKFB4, NSUN5, NPTXR, HAND2-AS1, PAFAH1B1, DGKZ,
MAGED2, MBOAT7, PRTN3, ARHGAP33, GREM2, SENP5, PAX7, FGFR2, NELL2, GRK2, PRUNE2, HDAC5, SLC52A1, KCNQ3, CITED2, RETN, SNAI1, GAL, CT55, LDLRAP1, NHLH2, TUBB3, POLD1, DNM2, PGLYRP4,
OAZ1, CYTH2, PLD3, PROM1, AGPAT1, HPS1, SLC17A9, NAB2, NFE2, UGT2A3, PRPS1, GHRHR, FBXO46, KLK5, ATF6B, MYO15A, NTSR1, H2AZ1, INA, ATP4B, POU5F1P3, PTOV1, VSTM4, TMEM147, MAGEL2,
ATP1A3, MMS19, LZTR1, WASF1, PSMD3, CAMP, METRN, ACOT7

Decreased expression (250):
PLSCR2, TBL1X, MET, MGST2, SHCBP1L, PDXK, SMAD2, ATF5, EPPIN, NEK1, MTIF2, CPS1, PRND, FAM114A2, MUC1, PTGS2, FAM186A, PDGFC, ITGAX, CRLF2, LUC7L2, ETF1, R3HCC1L, CD40LG, ZNF613,
EXOC6B, ELOB, EMP2, OLR1, H4C1, CNOT7, FAM66D, HIGD1B, C2orf42, INSL4, HGFAC, NME1, ADGRF1, NOTCH2, ESRP2, KPNA5, FCGR2A, NOTCH2NLA, EEF1A1, CLOCK, PRSS21, LSM8, SNW1, CSF3R, UBASH3A,
RABGAP1, ADI1, AZI2, CD320, CTCF, LMO7, FBXO22, PRPS1L1, OR7A17, CYLC2, PGK2, ZMPSTE24, LGSN, MAP3K8, CLEC7A, THBS2, BCAS3, SEC11A, NUP93, SMS, SPTLC3, ZBTB20, CEP63, IFNAR2, OLIG2,
PDHA2, DNAJB12, CASP8, SP140, KLHL28, BRS3, SERPINB13, GGCT, PHLDA1, NBN, CCL7, RTRAF, LLPH, TNFSF8, CSN2, SDC4, GRIA4, NUP155, EBLN2, PANK2, ITGBL1, SLC35E3, SHLD2, GNA12, KIF26B,
PSMA4, ANKRD7, MIOS, HERC3, FAHD2A, CYP2U1, OR1E1, CCT6B, BDNF, POPDC2, CRYZ, AP3S2, VHL, MAU2, ADAM9, RBMX2, FANCI, GPSM2, AIMP2, RTF2, GAPDHS, RPL37A, CSN1S1, MRM2, LPGAT1,
CD55, TRIP13, NAMPT, OR11A1, RNF17, SLIRP, BARD1, DERA, DEK, PVT1, GDAP2, PYROXD1, DNAJC2, SFN, MAB21L4, RNPS1, BTBD1, C9orf78, GPR75, ARF6, MCTP2, FOXA1, MYLK3, UTP11, TLR7,
MOCS2, SP110, STAMBP, TIMM9, LYZL6, THBS4, IL7R, RPL26L1, MDM2, SMNDC1, DDX4, ADAM8, LSM6, LALBA, FGF12, TSKS, DDRGK1, SLC7A11, NBL1, USP8, SLC11A1, LINC02249, RBM22, CHM, ADO,
DUS4L, PHLDA2, ELF5, FRG1, MFAP5, GNPTAB, TRIM23, ZNF208, AMIGO2, NAA50, ADAM30, PIK3CA, GPR171, NEB, PRELP, LAPTM4B, TSFM, ITGB8, AP5S1, STEEP1, ADAP2, TBC1D9B, TM4SF4, NDE1, CRYGB,
KCNH6, BRD7, TM4SF1, KRT8, FSCN3, TXNDC9, RBM47, SORD, KYNU, LPAR2, OBP2A, ABCC3, UQCR10, PSMC1, TCP11, THSD4, EGR1, IL27RA, AGA, GABRR2, SOX30, LIPT1, PHF20, PSMB2, MC3R,
CANT1, CLIC5, SOAT1, CADM1, COQ2, FIS1, ADAM29, MYO5C, GINS2, DAPP1, BTBD18, CLEC2D, ZNF185, CRTC3, SCGB1A1, MS4A1, FOXO3, ZSCAN31, CGA, SCEL, MANSC1, ACSBG2, ZNF200, RRP1B, PRC1

Set: BRD-K53335788
